Organism: Homo sapiens
Source: Harmonizome dataset CMAP Signatures of Differentially Expressed Genes for Small Molecules
Set type: small molecule perturbation
Association: gene-small molecule associations by differential expression of gene following small molecule perturbation
Measurement: gene expression by microarray

Increased expression (99):
CRTAC1, CACNA1G, MAN2A2, N4BP3, EPX, ACAA2, CCP110, GP5, SLN, LILRB3, ACTR5, DUOX2, TAC3, JAK3, QTRT1, PRKCB, GSAP, VAV2, SELL, POU2F3, LENEP, MBTPS2, CDH18, ANGPTL2, PSG9,
GSTA1, PAQR5, STAT5B, EDRF1, ZSWIM1, WDR59, PDLIM5, DTX2P1-UPK3BP1-PMS2P11, AK2, CCDC93, GK, DGCR5, FZD9, GARNL3, KCTD7, SLC16A5, MOCS1, ZIC3, ETNK2, RIMS2, COL1A1, JAK2, NCOA2, VPS50, CEMIP,
EGR1, VARS1, CFLAR, FNTB, ZNF821, CADM4, DUSP13B, AGMAT, CACNG1, CEACAM4, EHD1, FLJ42627, FUT6, GP1BA, TRPC1, H2AC16, SEMA4A, MAPK14, NOX1, PLD3, CHAT, VN1R1, KLHL22, CD53, CRYGC,
TMPRSS3, CEACAM5, CLTA, DNAI4, CLDN17, NPR3, ZNF614, TBC1D5, AKAP6, CYP4F3, RGSL1, VEGFA, KLK13, MLLT10, KRT2, SHMT1, ASPSCR1, ARVCF, BMP15, PTPRO, PGGT1B, ELL2, FEZ2, TEX15

Decreased expression (97):
- ADGRG2 (adhesion G protein-coupled receptor G2)
- ANXA1 (annexin A1)
- ASB9 (ankyrin repeat and SOCS box containing 9)
- BRPF1 (bromodomain and PHD finger containing 1)
- CCDC85C (coiled-coil domain containing 85C)
- CDK20 (cyclin dependent kinase 20)
- CDKN2AIP (CDKN2A interacting protein)
- CEP131 (centrosomal protein 131)
- CHKB (choline kinase beta)
- CHST11 (carbohydrate sulfotransferase 11)
- CTNNBIP1 (catenin beta interacting protein 1)
- CYP2R1 (cytochrome P450 family 2 subfamily R member 1)
- DCP1A (decapping mRNA 1A)
- DHRS11 (dehydrogenase/reductase 11)
- DNAL4 (dynein axonemal light chain 4)
- EDC3 (enhancer of mRNA decapping 3)
- EPPK1 (epiplakin 1)
- EVPL (envoplakin)
- F2R (coagulation factor II thrombin receptor)
- FAM204A (family with sequence similarity 204 member A)
- FBRS (fibrosin)
- FGGY (FGGY carbohydrate kinase domain containing)
- FOXRED2 (FAD dependent oxidoreductase domain containing 2)
- FSD1 (fibronectin type III and SPRY domain containing 1)
- GABRB2 (gamma-aminobutyric acid type A receptor subunit beta2)
- GRAMD4 (GRAM domain containing 4)
- H2AC14 (H2A clustered histone 14)
- H2BC11 (H2B clustered histone 11)
- HPN (hepsin)
- HSPA2 (heat shock protein family A (Hsp70) member 2)
- INSIG2 (insulin induced gene 2)
- IRF2BP1 (interferon regulatory factor 2 binding protein 1)
- ITGA3 (integrin subunit alpha 3)
- ITGA5 (integrin subunit alpha 5)
- KIAA0753 (KIAA0753)
- KLC2 (kinesin light chain 2)
- LRIG2 (leucine rich repeats and immunoglobulin like domains 2)
- LRP5 (LDL receptor related protein 5)
- LYRM9 (LYR motif containing 9)
- LZTS3 (leucine zipper tumor suppressor family member 3)
- MAFB (MAF bZIP transcription factor B)
- MAGI1 (membrane associated guanylate kinase, WW and PDZ domain containing 1)
- METTL2B (methyltransferase 2B, tRNA N3-cytidine)
- MGC12488
- MUL1 (mitochondrial E3 ubiquitin protein ligase 1)
- MYL5 (myosin light chain 5)
- NKAIN1 (sodium/potassium transporting ATPase interacting 1)
- NPFFR1 (neuropeptide FF receptor 1)
- NUDT6 (nudix hydrolase 6)
- ODF2 (outer dense fiber of sperm tails 2)
- OR7E47P (olfactory receptor family 7 subfamily E member 47 pseudogene)
- OTUD3 (OTU deubiquitinase 3)
- PACSIN3 (protein kinase C and casein kinase substrate in neurons 3)
- PCSK7 (proprotein convertase subtilisin/kexin type 7)
- PCYT2 (phosphate cytidylyltransferase 2, ethanolamine)
- PHKA1 (phosphorylase kinase regulatory subunit alpha 1)
- POLL (DNA polymerase lambda)
- POPDC3 (popeye domain cAMP effector 3)
- PTDSS2 (phosphatidylserine synthase 2)
- PTK6 (protein tyrosine kinase 6)
- REM1 (RRAD and GEM like GTPase 1)
- RPAP2 (RNA polymerase II associated protein 2)
- SCAMP5 (secretory carrier membrane protein 5)
- SH3BGR (SH3 domain binding glutamate rich protein)
- SHPK (sedoheptulokinase)
- SLC16A10 (solute carrier family 16 member 10)
- SLC25A23 (solute carrier family 25 member 23)
- SLC37A1 (solute carrier family 37 member 1)
- SLC38A12 (solute carrier family 38 member 12)
- SMPDL3B (sphingomyelin phosphodiesterase acid like 3B)
- SNUPN (snurportin 1)
- SREK1IP1 (SREK1 interacting protein 1)
- STIM1 (stromal interaction molecule 1)
- STK16 (serine/threonine kinase 16)
- SULT1E1 (sulfotransferase family 1E member 1)
- THBS3 (thrombospondin 3)
- TLR5 (toll like receptor 5)
- TPRA1 (transmembrane protein adipocyte associated 1)
- TPST2 (tyrosylprotein sulfotransferase 2)
- TRABD (TraB domain containing)
- TRPV1 (transient receptor potential cation channel subfamily V member 1)
- TUBA3C (tubulin alpha 3c)
- UBE2Z (ubiquitin conjugating enzyme E2 Z)
- UPK3B (uroplakin 3B)
- USB1 (U6 snRNA biogenesis phosphodiesterase 1)
- VEGFC (vascular endothelial growth factor C)
- VGF (VGF nerve growth factor inducible)
- VPS39 (VPS39 subunit of HOPS complex)
- WDR91 (WD repeat domain 91)
- XRCC1 (X-ray repair cross complementing 1)
- ZNF211 (zinc finger protein 211)
- ZNF273 (zinc finger protein 273)
- ZNF34 (zinc finger protein 34)
- ZNF639 (zinc finger protein 639)
- ZNF668 (zinc finger protein 668)
- ZNF816 (zinc finger protein 816)
- ZSCAN9 (zinc finger and SCAN domain containing 9)

Set: pirlindole-5497
